Set: CPC011 PC3 24H-oxiconazole-10.0
Species: Homo sapiens
Database: Enrichr library LINCS L1000 Chem Pert
Set type: genes differentially expressed after treatment with a drug or compound
Resource: https://clue.io/

Up-regulated or higher (28):
- AKAP13 (A-kinase anchoring protein 13)
- NRP2 (neuropilin 2)
- IPO7 (importin 7)
- KAZN (kazrin, periplakin interacting protein)
- PRNP (prion protein (Kanno blood group))
- ASAP2 (ArfGAP with SH3 domain, ankyrin repeat and PH domain 2)
- C2CD5 (C2 calcium dependent domain containing 5)
- B9D2 (B9 domain containing 2)
- SNCA (synuclein alpha)
- ASRGL1 (asparaginase and isoaspartyl peptidase 1)
- GAR1 (GAR1 ribonucleoprotein)
- AGFG2 (ArfGAP with FG repeats 2)
- ST8SIA3 (ST8 alpha-N-acetyl-neuraminide alpha-2,8-sialyltransferase 3)
- CDHR1 (cadherin related family member 1)
- CREB3L1 (cAMP responsive element binding protein 3 like 1)
- ALDH3A2 (aldehyde dehydrogenase 3 family member A2)
- EIF3A (eukaryotic translation initiation factor 3 subunit A)
- H2BC8 (H2B clustered histone 8)
- ADH5 (alcohol dehydrogenase 5 (class III), chi polypeptide)
- LILRB3 (leukocyte immunoglobulin like receptor B3)
- IGFBP1 (insulin like growth factor binding protein 1)
- SLC27A3 (solute carrier family 27 member 3)
- COX7C (cytochrome c oxidase subunit 7C)
- CEP72 (centrosomal protein 72)
- ART3 (ADP-ribosyltransferase 3 (inactive))
- BTF3P11 (basic transcription factor 3 pseudogene 11)
- CCDC85B (coiled-coil domain containing 85B)
- IDUA (alpha-L-iduronidase)

Down-regulated or lower (20):
CDC16 DEPDC5 ADAM17 ALDOB FBXW10B DHRS9 AURKA ANKRA2 ATP6V0E1 CACNB1 HTR3A ACRV1 EPB41L1 HBS1L PMP22 NPBWR2 GDPD5 CPS1 CPNE6 FOXG1
